Organism: Mus musculus
Source: Enrichr library RummaGEO DrugPerturbations 2025
Set type: genes differentially expressed after treatment with a drug or compound
Resource: https://rummageo.com/

Up-regulated or higher (38):
- Baat (bile acid-Coenzyme A: amino acid N-acyltransferase)
- Ndufaf3 (NADH:ubiquinone oxidoreductase complex assembly factor 3)
- Cys1 (cystin 1)
- Pax1 (paired box 1)
- Septin9 (septin 9)
- Pex13 (peroxisomal biogenesis factor 13)
- Ncr1 (natural cytotoxicity triggering receptor 1)
- Zdhhc18 (zinc finger, DHHC domain containing 18)
- ZNF444
- Mcfd2 (multiple coagulation factor deficiency 2)
- Col17a1 (collagen, type XVII, alpha 1)
- Mrpl22 (mitochondrial ribosomal protein L22)
- Slc1a1 (solute carrier family 1 (neuronal/epithelial high affinity glutamate transporter, system Xag), member 1)
- Rprd1a (regulation of nuclear pre-mRNA domain containing 1A)
- Stip1 (stress-induced phosphoprotein 1)
- Mrps27 (mitochondrial ribosomal protein S27)
- Spag16 (sperm associated antigen 16)
- Sdhaf2 (succinate dehydrogenase complex assembly factor 2)
- Gtf2h4 (general transcription factor II H, polypeptide 4)
- Slc25a19 (solute carrier family 25 (mitochondrial thiamine pyrophosphate carrier), member 19)
- Pold2 (polymerase (DNA directed), delta 2, regulatory subunit)
- Lpar5 (lysophosphatidic acid receptor 5)
- Elovl1 (ELOVL fatty acid elongase 1)
- Aurkaip1 (aurora kinase A interacting protein 1)
- Ptcd2 (pentatricopeptide repeat domain 2)
- Vsig8 (V-set and immunoglobulin domain containing 8)
- Bcat2 (branched chain aminotransferase 2, mitochondrial)
- Mrm2 (mitochondrial rRNA methyltransferase 2)
- Cnot8 (CCR4-NOT transcription complex, subunit 8)
- Ctc1 (CTS telomere maintenance complex component 1)
- Patl2 (protein associated with topoisomerase II homolog 2 (yeast))
- Ccdc40 (coiled-coil domain containing 40)
- Csrnp3 (cysteine-serine-rich nuclear protein 3)
- Akr1e1 (aldo-keto reductase family 1, member E1)
- Cxxc5 (CXXC finger 5)
- Fam47e (family with sequence similarity 47, member E)
- Mettl16 (methyltransferase 16, N6-methyladenosine)
- Pcmtd2 (protein-L-isoaspartate (D-aspartate) O-methyltransferase domain containing 2)

Down-regulated or lower (71):
Hoxd11, Chd7, Serinc4, Smg1, Bcl3, Jmjd1c, Camk2g, Fnbp4, Map3k5, Scin, Hspb8, Errfi1, ZNF777, Map7, Eppk1, Retreg1, Epcip, Prss55, Efcab8, Dusp10, Gnl2, Plscr5, Rcan1, Fgf7, Galnt15,
Rcc1, Tbc1d15, Sytl3, Cep85l, Ifrd1, Bclaf1, Lrrc8b, Eif5, Pear1, Fus, Slc38a2, Slc2a1, Robo4, Heatr9, Ppfibp1, Ercc5, Rnf149, Ica1l, Abi1, Slc22a13, Ndfip2, Hmox1, Usp15, Klhl29, Alkbh8,
Etf1, Nktr, Cdh5, Picalm, Plin4, Ing3, Dyrk1a, Ccdc120, Ppp2r2d, Zscan25, Rgs5, Abcg4, Oga, Klhl40, Cilp2, Wnt10a, Gp6, Zbtb11, Pik3ap1, Acer2, Apbb3

Gene set: GSE169155 5 V 7 ACETAMINOPHEN MOUSE
Study: GSE169155
